# A-Vietnam-1203_CIP048_RG4-2004(H5N1)NS1trunc_24Hour_None_GSE43204

Organism: Homo sapiens
Source: Harmonizome dataset GEO Signatures of Differentially Expressed Genes for Viral Infections
Set type: virus perturbation
Association: gene-virus associations by differential expression of gene following viral infection
Measurement: gene expression by microarray

Increased expression (300):
ALPL CH25H GRB10 MUC13 SNPH FAS MKRN2 CXCL9 CXCL11 BCOR FAM222A VDR PDE4B PTX3 APOBEC3A PCDH7 ZNF620 PER1 MDM4 FGF2 ZNF561 PARP14 FOSL2 GBP4 TNFRSF10C
PTGER4 ZNF419 HYCC1 TRIM21 NDST1 UPP1 FGFR1 EPHB3 TRIM36 SH3BP5L ZC3HAV1 SESN2 ZKSCAN5 HERC6 NR3C1 ZNF300P1 HBEGF USP41P AKAP19 RND1 LRCH3 EFCAB10 IL23A RRN3P1 CXCR4
IL13 RASL11B PRDM1 FGR SLC1A3 INTS2 TSC22D2 LOC100507217 OASL DLL1 BATF2 SAMD9 BAIAP2 ATP13A5 NEU3 PLB1 GATA4 EDN1 IL7R RELA UIMC1 NEXN-AS1 TRIM26 C11orf96 TUBB2A
SERTAD2 TOE1 BRD8 PSTK AZI2 CPT1B SAP30BP STAG3 GPCPD1 TNFSF10 CCL5 NOS2 KYNU HMGXB4 CDKN2AIP CPEB3 ELAVL3 GGN APOL6 INSL4 TNFRSF10A-DT PANX1 LOC100130476 LMO7 CTDSPL2
RAB32 PTGS1 UBE2Q1 MICB ECD NLRP3 SLC71A1 XAF1 ZNF230 TET3 DUSP12 RBM45 TGFB3 TENT5C MAP2K3 NRN1L CLP1 BTN2A1 MAP6D1 OSBPL11 PPM1D ZNF79 CSF3 PPP1R3B POFUT3
MSX2 MRPL49 LINC02693 FAP CEBPG TLE4 CXCL10 CACNB1 INIP MED12L IFIT1 FNDC5 ESCO1 ERO1B SPAG9 ZNF30 TNFAIP6 ZNF597 SETD4 ATOSA CRY2 ACER3 PML GTF2A2 TEX14
NOD1 PLEKHF1 KBTBD6 CNKSR3 IL1A BTN2A2 ATG16L1 RBM26 SNAI1 ACE2 CFB EPHB1 ZNF24 CENPL NEFL TIGAR CCL20 KRT6B BTG3 SOD2 IL10RA SPSB1 KRT78 KLHL15 TRPC4
SBDS RTL5 VPS18 SSTR1 DBR1 ZNF343 IKZF3 SATB2 LONRF3 JUN ZMYM5 DTX3L CEACAM1 L3MBTL2 EPHA4 CCN3 USP18 MID2 PCDH9 KLHL11 INTS6 IFNB1 LRRC8C LNX1 SLC23A3
ZBTB32 RSAD2 ZNF473 ARL5B RP9P CARINH C1S SLU7 LRRC8E ZNF200 GLCCI1 ZNF275 FOSB CAMK1G RGPD5 DUSP14 APOL3 TRIM63 SNX18 NAA30 ZNF615 DGKE B2M ZBTB43 DCLRE1C
BRIP1 HCST CCDC127 PGAP1 TMEM150A MMP25 SDCBP GCC2 FANCA TCEANC HOXA11 NOD2 ERF ICAM1 DNAJA1 INPP5B SHISA2 RSRC2 ITPRIP WHAMM NAV2 CT45A5 MAPKAPK2 AZIN1 APBB3
STON2 EIF3J ZDHHC17 JAK2 IFIT5 NDUFAF5 MX2 ADPRS CDC25C ZNF74 SERPINB9 SRGN TENM2 KIF25 ZNF621 ZSWIM3 CASP10 PCGF3 PMAIP1 RMND5A MYOM2 HNF1B HCG9 HERC5 PDLIM2
MATN4 OTUD1 RASSF9 NUP160 CARD16 GBP1 ID2 OFD1 TPD52L2 OVOL1 LGALSL ELL2 TIPARP TRIM22 MXD1 KCNQ5 ARID5B RSL1D1 PSME1 LINC00261 RIPK4 CLEC4A DDIT3 SNX5 CKAP2

Decreased expression (300):
SYK, B4GALNT4, CSPG4, KATNAL1, SCARNA17, MATN3, COCH, CBS, FBLN1, GPR161, ABCC4, CAV2, ROR1, EFEMP1, ARHGAP22, TPM1, PDXK, AHNAK2, SORBS2, ARB2A, MMAB, SSR1, BCAT1, PRKCA, MMP2,
ATP8B3, TFDP2, CLCC1, HAPSTR1, CYP24A1, DDX18, MARK1, ZFYVE21, WWTR1, OBSL1, HECTD1, MAP7D3, STAU2, PIGN, DTD1, MYLK, ARHGEF12, PPIA, ATG10, LYRM7, CEP41, ATP9A, RGS5, HNRNPD, PBRM1,
EFHC1, PRSS12, ITGB1, COX15, ALOX5, CTDSPL, CAMSAP1, GALNT14, FAHD2A, EIF5A, GAPDH, NUP210, ARHGEF9, ERBB4, IGF1R, RALGAPA2, PLAT, C1orf159, RNF175, PSG6, GOLPH3L, AGT, DENND1A, PGK1, EDIL3,
EMC1, ADGRL3, IRS1, TATDN1, SLC7A1, CLIP3, SEC22B, KLF12, TC2N, GRK6, NSD2, LMLN, RNF150, KLRG1, RSU1, TGFBI, TNIK, SGK2, CFTR, DST, PPARA, STON1, DNAJC28, SLC13A5, PLXND1,
NLGN4Y, GDA, IFT70A, SNCA, UGT2B4, MAGOHB, CRACDL, PAQR8, MICAL2, ARL10, L1CAM, MOB3B, KIAA0319, PROS1, TNFRSF19, GART, PMPCA, GLP1R, FBXO36, ANP32A, TMEM130, RUVBL1, ABRAXAS1, MBNL2, NEK9,
PMM2, PPM1G, OSBPL3, SLC16A7, FOXN3, SPIN4, ZBED2, PPARGC1B, VPS13B, IQCH-AS1, PTPN3, PPIP5K2, DHCR24, RCAN2, SDCCAG8, LOXL2, LNPK, MSH2, ABI2, LHPP, DOP1B, NAV1, RNF5, FAM13A-AS1, TMEM168,
HADHA, SREBF1, TMEM45A, PZP, SPOCK1, PSG4, ANXA10, CLEC7A, PLCB1, LDHA, MATN2, HOOK1, CD302, UGT2B10, PLPP5, KLK7, NEK1, FBXL21P, GALNS, PADI2, RAB11FIP4, MAP4, PNPLA6, TTC12, ATP11A,
ELP1, CHST9, CTSB, NIPSNAP1, PROM1, ENO2, GM2A, GSR, ADAMTSL3, IFT80, UBE2E3, REEP3, MFF, XKR6, PSMA3-AS1, SYTL1, LOC100506990, ADGRG1, AKAP11, LOC100128164, ATP1A1, B3GNT7, TBC1D16, DIO2, DMAC2L,
RALGPS1, FASTKD1, HTRA1, MLPH, TBC1D14, ANO4, VKORC1, C1QTNF3, TLE2, NRBP2, PRPF8, ELOVL2, BLTP1, ACYP2, MELTF, MAP1B, TRAM1L1, SELENOI, VTI1A, HRG, MYO6, CRYL1, GBA1, P4HTM, FGFR2,
CTSH, LOC401320, PPP1CB, PPP1R3E, CCDC90B, AP3D1, LOC100507053, NSMCE1, DCBLD1, FOXP2, ADGRA3, TMEM230, EIF4H, MYH9, UGGT2, CANX, PLD3, ZFYVE28, ARHGAP35, TSPAN4, AHNAK, VPS35, SCN9A, ROBO1, HFE,
HSD17B2, PTPRS, ADIPOQ, CP, OSGEPL1, SYTL3, PLD1, ABHD2, DLX6-AS1, CAPN13, GJB1, TTYH1, NDRG4, RABGAP1L, SACS, FGF12, UACA, TNS3, CDC42BPA, TMEM231, PCCA, ARHGAP9, FAT3, CDH12, NID1,
PHKA2, WNK2, EXOC6, MMAA, GTF2IRD2, TMEM169, BPNT2, COL4A5, PIGZ, SEPTIN5, PDE6D, IDH3G, APMAP, GBE1, TCTN1, NAAA, HS1BP3, IGFBP5, FRAS1, E2F1, PRSS33, COL13A1, HEATR1, SMARCA4, PNMA2

Study: GSE43204
Link: http://www.ncbi.nlm.nih.gov/geo/query/acc.cgi?acc=GSE43204
